Organism: Homo sapiens
Source: Harmonizome dataset NIBR DRUG-seq U2OS MoA Box Gene Expression Profiles
Set type: drug perturbation
Association: gene-drug perturbation associations by differential expression of gene following drug perturbation
Measurement: gene expression by RNA-seq

Increased expression (1069):
CDPF1, KRTAP13-2, PHLDA2, LCE1C, GPX1, ATP6V0B, GDF15, KRTAP3-1, IL33R, TREM2, SERTAD1, TIMP1, TM4SF1, ZNF593, AUP1, PLK3, FDXR, SERPINB2, ESM1, SPHK1, TSTD1, RNASE7, SCAND1, PHLDA3, ISG15,
KRT34, IER3, RHBDD2, SLC3A2, SELENOM, PRR9, TMEM156, LY6K, HLA-E, SLC52A2, ADRM1, SERF2, LCE1B, IMP4, INSL4, GPNMB, YIF1A, TAGLN3, SACK1H, MCRIP1, TMED3, LY6E, CIB1, HLA-B, IL11,
HRNR, UPP1, EI24, BAX, TMSB10, MUC12, NECTIN4, COPRS, TMEM134, SMIM29, DYNLL2, CST3, PDLIM4, YDJC, POP7, EHD1, SEC14L2, C19orf53, TSPYL2, SUGCT, C11orf24, AVPI1, DUSP2, ATP6V1F, PGF,
PSMB8, BEX2, SCO2, GRINA, LGALS7B, HLA-C, EFHD2, AGPAT2, MAFF, ETV4, METRNL, ZDHHC24, PPIF, STARD10, EEF1AKMT4, AGTRAP, TMEM158, ATP6V0C, NUDT8, FOSB, TACR1, SAT2, GRN, RPP21, CYP4F2,
DNLZ, SPNS1, CYP4F3, LRP10, MCL1, SDC4, ATG101, LINC02762, FOSL1, SOWAHC, MIEN1, MRPS34, SH3BGRL3, KRTAP2-3, CNFN, SLAMF9, HLA-A, REXO2, EXOSC4, MOGAT1, DUSP7, CCNO, BAK1, TP53I3, CIAO2B,
AEN, PPY, KIFC3, PRR13, RNASEH2A, AKAP8L, COMMD5, MLEC, POMGNT1, CLDN6, LRATD1, MARVELD1, FAM174C, IL1A, SMPD1, HELZ2, KCNG1, RGS2, NENF, ARC, RDH8, ARL14, CARD19, FLYWCH1, CHAMP1,
SHC1, WDR45, RNASEK, RNF114, SIGMAR1, AREG, CSRNP1, TLNRD1, MAFK, TRNP1, NOP10, C11orf96, GPR137, CDIP1, TMBIM1, PROCR, SERPINE1, DPH2, PEX39, WIPI2, EIF4A3, APRT, PDE4C, YKT6, DCDC2C,
CCN2, APOBEC3C, TSLIG3C, NR4A1, ALG3, MEA1, SCAF1, HMOX2, ARFGAP1, POLR1D, PRAF2, IFI30, SLC25A19, ORAI1, SAC3D1, CSRP1, TMC6, IFI27L2, PEX16, NFKB2, TNFAIP1, MARCKSL1, EGR4, GALE, SDC1,
YPEL3, PEA15, C1orf122, CREB3L4, EMP3, SLC30A3, HEXIM1, MUC5AC, FASTKD4, OGFR, PIDD1, FDX2, BCL2A1, ISG20, NDUFV3, IER5, NGFR, LCE1E, SEC61A1, HBEGF, PHC2, NINJ1, S100A13, TAF10, TRAF4,
FLAD1, GSTP1, HYAL2, RPL29, BLCAP, LRRC38, HAP1, SCAMP3, IFITM3, PHPT1, EMILIN2, RGS3, LSR, CHPF, ARID5A, OLFM1, CCND3, RPP25L, GABARAPL1, DGCR6L, ARHGAP1, MSX1, EIF1AD, UBALD2, RGS4,
TMEM150A, MPG, LMF2, SLC6A8, SLC1A5, OAF, NKX2-5, TWNK, CASP4, RBM38, LTBR, PLXNB2, SLC10A3, YRDC, EPHA2, RELB, MFGE8, TSEN54, COX14, IFIT3, FSCN1, GM2A, ZNHIT2, IER2, CCL2,
TRPV2, NUPR1, SLC39A3, MESP1, TSPAN17, IPO13, CKB, COQ8A, PLPP5, FAM234A, DGAT2, CNPY2, G0S2, NDUFA13, LRWD1, RELT, RHOC, SHISA5, CDC42EP1, TNS4, FBXW5, ZNF837, GLRX, RPS19BP1, MRPS17,
ATF3, DPYSL4, PCDH7, MIMS2, KCNF1, DISP3, GSTT2, CMBL, SCAMP2, STOM, CCL3, P4HTM, HAPLN3, MRPS26, MRPL41, MKNK2, RER1, DGAT1, SIGIRR, PPIB, PLEKHO2, LMNA, TUSC2, CSNK1E, FKBP2,
CLPP, CXCL8, SLC52A1, TUBB2A, ZNRD2, GAST, PPP1R15A, BTG2, UBA52, PTMS, MLF2, SURF4, DLL3, STAT3, NPM3, KLF16, SLC48A1, AHSA1, MMP10, BRD2, VASP, KCNC4, TRAPPC6A, NOSIP, PLIN2,
KANK3, IGSF8, TTC9B, GABRD, CD2BP2, GAA, DVL3, SCN3B, ZYX, LYPLA2, BRMS1L, MXD4, LRFN4, LRRC8A, DUSP3, UNC119, TMEM52, TENT5C, KLC3, LIN37, CCL26, ZFAND2A, KCTD2, EGFL7, ENDOG,
NAGK, MEPCE, FOS, SESN2, SMOX, PSMG3, SACK1G, AURKAIP1, ELOA, MAP2K3, CTSD, RPUSD3, CSRNP2, FXYD5, TAX1BP3, CYGB, RNF145, CYTH2, FAAP20, DMBT1, TMEM201, TUSC1, CCND2, SRPRB, CTSB,
SIRT2, CHST2, LHX5, TMEM115, GADD45GIP1, KISS1, WDR74, BTG1, FST, PLPP2, ADRA2C, PCSK1N, SPANXA1, XAGE1A, RND1, SLCO4A1, DCAF7, CGB2, RABGGTA, USB1, EMC3, CD320, BBC3, CBX4, CTU1,
TSC22D4, DSEL, POLR2F, RTL5, CAMK2N1, UBE2QL1, SLC12A9, POLD4, DPP7, TPRN, KIF17, SPANXB1, CDR2L, JOSD2, GPX4, NFKBIE, KCTD17, RPL36AL, BYSL, CD40, STARD3, TLCD1, SUPT5H, SLAMF7, TEX264,
SEPTIN5, BFSP1, DOK4, FGF8, SYNGR2, UFSP1, LGALS3, PIM3, RPS2, NSUN5, RAET1L, PTPRK, DDOST, ZNF853, UNCX, BAG1, CLPTM1, SLC25A45, TMEM171, HBA2, ESRRA, POLR3D, ABTB1, F12, TESK1,
RINL, KCNH8, SH2D2A, LBX2, RPS27L, KIAA1755, B3GALT6, PLIN3, TSPAN1, GPS2, BAZ2A, ARPC5L, TNFSF9, RAB5IF, CDC42EP4, GCNA, HSPA1B, OCEL1, SLC35C1, IDH2, GRHL3, SQSTM1, FXYD2, DGKZ, DUSP5,
SLX1B, NOP16, GPAT4, SERP1, SERINC2, CCNE1, RAPGEF3, FLCN, C1QL1, CCDC63, LZTS1, TRIB1, IL24, DUSP12, MRPL55, BET1L, NRIP3, ERCC1, CD55, ZDHHC4, TNFAIP3, ZNF707, FNDC4, SLC38A1, CCDC184,
SHBG, IFITM2, SERTAD2, RNF181, TP53I11, FOXF1, OSER1, RHEBL1, SHF, FAM241B, ELOF1, FLT3LG, APLP1, THEM6, HINT2, CORO7-PAM16, HS3ST6, DMAP1, GNG11, ADCK2, RTL8A, EPAS1, BATF3, TRIOBP, TOLLIP,
RHOG, COX6B1, TMEM41A, CARD9, IRF1, SLC29A3, PITPNM1, TXLNA, TP53I13, KLHL21, ETNK2, TATDN2, LAPTM5, SUPT4H1, ADM, CISH, N4BP3, ACD, GOLT1A, TRIB3, TMBIM6, SYS1, SLC25A4, VSTM1, GRK2,
TMEM38A, COL17A1, HSPA14, RAB35, RHOV, SURF2, NSUN4, SERPINB8, SF3B5, TSSC4, TENT5A, UNKL, CYB561A3, INPP1, UBE2Z, POLE3, F8A2, NKX3-1, ZNF275, TSKU, TGFA, TRAF1, CUEDC2, ORMDL3, TP53RK,
SP6, EIF5A2, SIKE1, TMEM147, PRMT2IP, ASPHD1, KRT6A, CHRNA9, NDST2, LRRC75B, NR4A3, AKIRIN1, APEX2, TNFAIP8L2-SCNM1, PIGH, FCRLB, CDIPT, VGLL3, TRMT112, NDRG1, SYN1, C8orf82, HTRA3, GPANK1, PSME2,
CD82, OAZ2, CD59, EFNB1, FOXD1, GHDC, UBE2A, EGFLAM, FLYWCH2, IGFBP4, SLC27A4, FEM1C, EIF1, CYSTM1, FXR2, C1orf50, PLEKHB2, PIP4K2C, AGPAT1, DDRGK1, SNN, VGF, HHATL, ZFP36L2, PTPN18,
MT1X, PTRH1, WNT3, PSCA, ZNF771, TNFRSF12A, GMPPA, NKIRAS2, RAB39B, DUSP18, SYPL1, SERF1A, RUSC1, VAX2, FAM185A, SLC9B2, TAPBP, NQO2, PRR7, GRPEL2, TRIAP1, NCAPG, INTS5, SOCS4, GPSM1,
KLHL42, GIT1, NTMT1, EEF2KMT, BCL10, SGK1, MAFA, YBX3, SLC16A3, RABAC1, NPTXR, DNAL4, ATF4, ASB13, JOSD1, SMIM26, MRPL37, GLI4, S100A6, HLA-DQB2, CXCL16, TIMM8A, WBP2, VAMP5, BOLA2B,
RPL10L, RAC2, SEC14L3, UNC13D, C1orf216, NCDN, ANGPTL2, CDC42EP2, TMEM259, HES6, ZNF749, SSR4, VMA21, NR1H2, TNIP2, INKA2, ANKRD39, UBIAD1, TBC1D10A, EXOC7, EMP1, AQP3, ARL8A, HMGCL, SCG5,
TXNL4B, VAT1, TMEM258, DERL1, HMGXB3, HOXB13, MRPL36, HPCAL4, SDHAF1, LENG1, BIN1, HAX1, GALR2, MRPS25, TOR2A, SNAI1, ISOC2, SERPINA1, EZHIP, HIP1R, CHGB, TPRG1L, CEBPD, NEFL, AP3B2,
FGFR3, SLC25A15, CLDND1, EPHB6, C1S, LCN15, ALOXE3, DDA1, SLC67A1, DUS1L, DHRS7, CLCN7, ALAD, MILR1, FKBP6, GREB1, BLVRB, MIIP, POPDC2, KLF2, LRRC73, ACTC1, SYTL1, CEP89, RASGEF1C,
CXCL3, CTU2, GPRIN1, ZDHHC18, RRP9, KIF3B, EMC6, EIF4EBP2, SPRR2D, WNT4, RAET1G, ADRB2, KRI1, CACNA2D4, LGALS3BP, ETV5, ARHGEF19, THAP7, OTUB1, PLEKHG5, CYB5R1, DEDD2, LETM2, CSNK2B, FRMD8,
CD81, RUNDC3A, GET4, MON1A, ZNF703, HMOX1, ANKRD37, MRPS18A, POU2F2, SYT4, C8orf33, ZMAT3, MICOS13, SPINK1, BCKDK, ULBP2, TECR, FGFRL1, FGF5, JUP, PHACTR3, CYP11A1, CD63, SCYL1, GRPEL1,
CSKMT, TMX4, C19orf12, ZDHHC12, DYRK3, FAAP24, C2orf81, SAA2, UBE2Q1, MANBAL, CANT1, ZNF684, SIRT6, CHCHD7, ZNF488, ZNF428, PEX10, ACADS, TMEM54, CYSRT1, PTRH2, UBE2M, OVCA2, ZNF530, ABT1,
SRL, GTF2F1, PQBP1, NOP2, DHDH, LYRM9, TMEM222, MCRIP2, ACOT4, SLC29A4, POP5, MAPKBP1, GPATCH4, TMEM132A, TYRO3, DYNLRB1, EPS8L1, ZNF622, FZD1, LAMTOR2, HSPA6, SPOUT1, FOXA2, WFDC2, KIF19,
TMEM98, ITCH, GRWD1, METTL27, GEMIN4, TRIM27, NDUFA6, UBALD1, LRRC41, SELENOS, SMAGP, ZNF280A, PNPO, POLR3H, DPF2, SLC12A4, B4GALT2, REEP6, RAD51C, FURIN, PI3, TRIM26, GET3, PGPEP1, EMC7,
PPP1R16A, CHMP4C, PTGS1, RETSAT, UCK1, PREB, QSOX1, IDH3G, MFSD12, ARRDC1, PADI4, CLEC1B, TMEM127, CNNM3, GDAP1L1, PPFIA3, RNF25, PRMT5, RHBDF2, PELO, SPOCD1, SMARCD2, TIGD5, LMO2, AEBP1,
SLC39A13, NLRP3, EBNA1BP2, VAMP3, NSG1, CA2, RGS16, PRADC1, NIPAL1, MMP9, RAMACL, NECAB3, CRIP2, PRCD, NR2C2AP, HDAC11, GSTM3, LEMD2, PITHD1, ITPRIP, SLC25A39, ICAM1, VPS25, ALKBH2, MPV17L2,
SOX17, ELOVL4, VIPR1, IGFBP6, IFI6, SLC22A17, FZD8, ZC3H12A, BUD23, LRPAP1, CHMP7, TTYH3, RBM8A, BICDL1, ADIPOR1, ITPKC, CCDC86, RNF19B, LAMB3, ALKBH5, TJAP1, TMEM59L, AP1S1, SPCS3, PMAIP1,
ABHD14A, GNB2, FUCA1, UROD, PDE6G, B4GALT3, WIPF3, PLEKHM2, SLC66A1, ZBTB45, INO80E, VARS2, TGFB1, ITPKA, NPAS1, BSG, ACP7, PCED1A, GPR3, PELI3, POLR2C, CD274, RBM15B, PTPRH, TMEM205,
EMX1, GNGT2, MUL1, GGA1, PLXNB1, MAPK7, MGST2, IL6R, GJB3, GPX3, SNU13, ALDH3A1, ATF5, MUC2, ZNF74, COQ6, DDX54, MLYCD, CCDC92, HSD17B1, IL17RA, THSD4, LY96, B3GAT3, KIAA0040,
BCAP31, PSMC4, COL6A1, TLR4, SLC35E4, CAMLG, TMEM225B, ZNF697, SF3B4, MAD2L2, CLDN1, MAGI1, ARRDC2, AKT1, NFKBIB, C1orf56, DRD2, NDN, PLA2G15, SMIM1, IGFBPL1, CSAG3, HYPK, MANEAL, STEAP1,
FAM222A, HRAS, IL2RB, SNX8, CSTA, MMP3, GBA2, GAREM2, MFSD2A, SYDE1, OSBP2, CD72, EAF1, RAB11FIP5, PRMT1, ZMYND19, TMEM120A, SMTN, FAM120C

Decreased expression (1286):
TPM1, DHRS2, TUBB, TMSB4X, BABAM2, HNRNPD, GNB1, PCBP2, CLPTM1L, ANXA2, RBM3, CMSS1, NAP1L1, RRM2, NF2, XRCC6, DTYMK, KTN1, MELK, ANP32A, TBCD, ANXA10, CSDE1, HDGF, CAPN2,
EIF3C, RPS3, HDLBP, TRIO, PCLO, CCNY, PCLAF, NSD2, MTHFD1L, ID1, FDFT1, CNN3, ZFAND3, SCD, EIF3H, COTL1, RPL5, HNRNPA2B1, EDN2, PXMP2, EXT1, PARD3, RPS7, MAP4, AP1M2,
RPLP0, TRIM16, EIF3L, KRT80, MYH9, ENO1, SRSF3, VIM, NPM1, HAPLN1, SKA2, SNRPA, DTD1, FLOT1, RPL13A, PHLDB2, PKIG, TMEM45A, DCBLD2, CDKN3, SPIDR, AKT3, MYEOV, KRT75, XPO1,
PGK1, UBE2E3, SND1, COA1, TNNI3, RPL22L1, RHOA, PRKDC, ACTG1, PDLIM1, LIMS1, CPA4, HSP90AB1, COL16A1, ACBD6, MCM3, YBX1, CSE1L, DYSF, RPS16, COMMD7, PTPN14, MICU1, NEK6, FRMD5,
CCDC167, CALB2, RHOBTB3, FAF1, EEF1A1, TMEM256, MGAT5, MAPKAP1, TPT1, PFDN1, FTO, MICOS10, LYRM4, RPL34, HNRNPA1, NEDD8, RPL7A, PLCXD1, SUN3, TAGLN, USP39, RPS4X, KIF4A, TNNT2, CTNNA1,
CENPF, TOP2A, TBC1D5, HUWE1, ATP5F1A, COG5, TCF12, NFIB, TCF25, SH3RF3, TIAM2, MAP1B, CDK6, MRPL48, CTIF, DNMT1, RBFOX2, KPNB1, RPL18, RPL3, ANP32B, MMP24, MCM7, HNRNPDL, LAPTM4B,
VPS72, EEF1A2, SNRPN, EPHB2, POTEF, LARP6, TFDP1, ATF6, SLC39A11, SUMO2, OLA1, DNAJC1, KIF20A, JTB, RPS18, FANCD2, HADHA, ASXL1, FSTL1, IPO11, EDIL3, PMEPA1, HNRNPM, SEPTIN9, EIF2S3,
ETHE1, STMN1, ZNF404, RAB26, MRPS27, OSBPL10, CCDC9B, CENPM, DNAJC8, RPL6, ACO1, LOXL4, SFPQ, WASHC5, CAPZB, EPB41L2, PTMA, SRSF2, TMEM14B, STX8, C1orf198, CYB5A, TPX2, ATP5MC2, RPS8,
CDK14, LPP, ST13, TGFB2, SLC25A26, RPS23, L1CAM, PTPRM, SREBF1, GNAS, MAP3K20, AURKA, PFKP, RPS3A, ERI3, NCOR1, ANO2, ERG28, STAU2, DENND1A, SF3B3, TRIM44, MTUS1, HSPB1, ELAVL1,
RPL7, EIF4EBP1, BIRC5, CD151, DHX15, RBP1, BCAT1, NBDY, ITGB3BP, UBE2L3, CYFIP1, CCT7, SMC4, GLI2, SRSF7, MAP4K4, CNOT1, ANKRD11, MCM6, LDHB, MAB21L4, EWSR1, YWHAQ, DDX17, ZCRB1,
EDARADD, CDC42, AK5, LRRC20, RPS10, RUVBL1, SEM1, HAUS4, BMP4, CHD4, GMDS, PDZD2, MRPL14, CDK4, PSRC1, PIF1, BUB1B, APBB2, CDKAL1, ATP5MC1, SERPINH1, RAB34, ANAPC16, CAPNS1, DBN1,
DHCR7, HSD17B4, CDC25C, POLE, NCAPD2, MKI67, ILF3, NACA, TACC3, CTSC, XPO5, INTS9, ATXN2, RPL8, ENAH, SLC25A6, PHF19, POLD1, GPC6, VPS54, PRC1, NTM, RPL23A, EXOC4, RPL4,
MICAL2, DYNC1H1, POC1A, CXCL14, SLC7A11, FKBP9, POLR2E, USP13, DNAJC15, ANLN, FXYD6-FXYD2, RBMX, RPL10A, SERPINB6, NUCKS1, NRDC, FOXS1, CDC42BPA, ATP5PF, CALR, PSMG2, DDX1, CALM2, UMAD1, HDAC3,
EVL, ACSL3, RPL27A, SIK3, TAFA5, SMARCA4, CPSF2, RPS6, BLMH, RSRC1, CUX1, CFH, SPECC1L, ACTR3, SERBP1, TRRAP, ERH, UXT, FRMD6, TPGS2, RPS15A, OIP5, MTHFD1, TANC2, LONP1,
UBE2E2, ACKR3, PTRHD1, ITGAE, CDC6, RPL14, TYMS, KRT10, WNT11, ID3, TRPC4AP, PPP3CA, MYCBP2, DYNLL1, COMMD1, XRCC5, GLS2, LSM14A, VOPP1, LAMA5, LMCD1, THOC6, TBC1D22A, CCT3, MYBL2,
CAPZA1, DAZAP1, DDX5, CHD1L, TTLL10, CKAP5, LRRN1, ANXA11, SNRPG, HNRNPA3, RPS27A, YWHAE, RAN, DCBLD1, TGM2, STX10, PRIM2, KIF18B, TXNRD1, CSDC2, ANAPC15, PPM1G, XRN2, MGMT, LMBR1,
RPS12, NUP85, JPT1, REPIN1, AHNAK, POLA2, POLR2J, KCNN4, ECHS1, SMCHD1, SNX17, DEK, TIMM23, GNPAT, AFG3L2, NME4, RPL9, MAGED1, ZNF90, RACK1, ADD1, TENM2, EHMT1, TSPAN5, TUBA1B,
PAPSS1, STRBP, PRR11, SH3KBP1, NCAM1, ADAM9, RNF216, USP34, TLK2, R3HDM1, EIF3F, MORF4L1, GALNT2, SLC25A3, BMS1, INTS4, ADNP, SNX24, COL4A2, LPIN1, NDUFA10, PLCE1, SNX5, CNN2, ACO2,
CAV1, SEMA4D, MED27, ASAP1, LHPP, SIPA1L1, TMEM167A, RPL15, FXR1, UBE2R2, MYH10, COL8A1, BOD1, NAPRT, PTOV1, HNRNPH1, SNRNP200, ATP5PB, ANO10, ADSL, SLC30A9, SERTAD4, RUNX1, RBM39, ERBIN,
FANCI, YY1, ABHD12, NDUFB10, NDUFS2, IARS2, SF1, ARHGAP10, PTCD3, SRSF5, LDHA, FBL, SUN2, GABRB3, GDI2, RPS20, RPS11, CS, ADIPOR2, ARHGEF40, RBL1, SCHIP1, FANCA, ARPC1A, PARVA,
GINS2, RAP1GDS1, NDUFS4, TULP4, GXYLT2, CCDC85C, RPL27, CAMTA1, VRK2, FOXN3, ASMTL, SMDT1, DPYSL3, SPATS2L, PSMB7, ASPH, NSA2, CDH4, ZCCHC17, NIPSNAP1, TBC1D1, DCTN2, EEFSEC, URI1, MUSK,
ANXA8L1, DOCK2, TUSC3, CAMK1D, PHF21A, MMS19, CAP1, CUL4A, CDCA3, MSMO1, PDIA6, LGALS1, FAM168B, DOCK7, USP22, SRGAP2, PALLD, CNDP2, NOL10, SAP130, SRSF9, AURKB, GSN, TRAPPC9, SLC6A4,
HNRNPR, CASK, RNF144A, SEC11A, HNRNPC, PXDN, PDXK, SMIM8, NDUFS7, ANXA6, PKIB, HERC2, CLTC, TRAP1, RAI1, UBR5, ALDH7A1, TRA2B, PARP2, USP5, MROH1, WNT5B, IMMT, CDCA2, ASTN2,
INVS, SLC12A7, CNPY4, PPIA, MXRA8, RPL32, SUPT20H, WDR70, NUDT13, SUGP2, AMPH, CCNI, DTL, DDX39B, GAS6, TSEN15, KHDRBS1, CDC16, JPH4, RBMS1, PPP1CC, TBL1XR1, EXOC3, HERC1, NDUFAF8,
CHCHD3, ZNF512, MGST3, TLN1, OSGEP, GSK3B, RPL21, SIN3A, SDK1, MBOAT2, PBK, OXCT1, RBM6, SAMD11, MRPL20, SLTM, CTDSPL, CMTM8, SLC25A5, MAPK9, IPO5, CENPN, TTF2, ANXA5, PPP4R1,
GPX8, C22orf39, PRKCA, ERO1A, MAP3K4, EARS2, FANCC, PSMD1, WNK1, HJURP, PEPD, ATP9B, FUCA2, SHOC1, TKT, ACACA, FARSB, KCMF1, PPP1R14B, ARHGEF26, SNRNP40, CBX1, DDX19A, HEATR1, CLSTN1,
SSBP2, ATAD5, MLH1, IMPA2, LARS2, NUSAP1, R3HCC1L, MED22, ZMIZ1, EIF2AK4, MPZL1, FGF21, SELENOF, SNAPC1, UGP2, SPATS2, PI4KA, RAI14, NREP, PSMA7, NDUFAF2, SLC38A2, SAPCD2, RBMS3, ADGRA3,
PAICS, DOCK1, MATR3, PACSIN2, DDIT4, MYL2, SMYD2, CDKN1B, SMG9, FAM120A, ARHGEF28, KIAA0319L, SPG7, QSER1, ABCB7, CDC20, MAPK1, CCDC50, CDCA4, EEF1D, LDLRAD4, DCTN3, GPT2, CYB5B, SNRPC,
RAB31, IFT52, LNP1, WDHD1, RBM14-RBM4, SSRP1, GNPTAB, ELOVL6, RTF2, DNAJC5, KNSTRN, PTK2, PLK1, AHNAK2, MTREX, ZFHX3, RALGPS1, EIF5AL1, NCOR2, LONP2, TARDBP, PHKB, RTCB, NCOA1, SS18,
LACTB, DNAJC9, RARRES2, RPS26, EIF3I, CRADD, TNS3, SMARCA2, HNRNPK, RCOR3, DPY19L1, HNRNPU, SMAP1, FARP1, ANKRD2, SPARC, BPTF, DUS2, BNC2, FZD2, PGM1, HSP90B1, ADAMTS12, TPM4, RBBP7,
RALGAPA2, SRP72, MVK, SLC25A13, HACD3, VMP1, SRR, LOXL2, APEX1, NT5C2, ITGBL1, LRIG1, SNRPB, RPS13, MRTFB, FAT1, ATP5PO, MDN1, ACTR2, EHBP1, THOP1, DYM, CPNE1, UGGT1, NDRG3,
SMARCD1, PITPNB, HCFC1R1, HP1BP3, RALY, EPB41L3, SSU72, ETFA, RERG, TMED10, MPRIP, GSTM4, CDCA8, GLI3, NCK2, GOLGA4, SPTAN1, SVIP, PATL1, PDS5A, RNASE3, ANO6, CCNL2, NONO, SH3RF2,
FADS2, HPS4, HNRNPH3, ATG7, BAIAP2L1, TBCB, TUBGCP3, ORC3, WDR59, KRT81, LSM7, AP3M1, POLR1A, KDM5B, TRIM7, FKBP3, ZDHHC2, JARID2, WNT6, LMNB2, NCKAP1, QKI, CFDP1, MRPL30, AXL,
HMGN3, SRPK2, FUT8, DENND5A, MRPL11, SMCO4, ARHGAP5, BRD7, ANAPC11, TCP1, RPS9, CCNA2, SELENOH, PKM, RPL12, FOXO6, HDAC2, IGF2BP2, SEPTIN6, SLC71A2, CBX3, PTGR1, SH3BP5, DIAPH3, FNDC3B,
PTPRG, SH3BGRL, PSD3, CSNK1G3, SPAG5, SNX6, SPTBN1, TPST2, DNM1L, NOTCH2NLC, PWWP3A, FASN, SET, SLC19A1, HMGB2, RMDN1, QTMAN, FTSJ3, ARID1B, TRIP6, CWC27, RPL11, ARID1A, ZMYM4, ADGRG1,
IDH1, TRIP12, CCBE1, SACS, RNF115, PER3, RPL23, PIP4K2A, CDCA7L, CTPS1, FHL2, DDX39A, ARHGEF10L, MBD5, FBXO11, DTNA, VAT1L, NIPBL, ITGB5, PNISR, SDC2, ARHGEF10, SAFB, POMT1, CUL4B,
OSGEPL1, UBE2D2, PRKCSH, MAN1A1, POU2F1, RACGAP1, NME3, MYO18B, NBEAL1, USP7, NMT2, PMPCB, RTEL1, ITSN1, BACE2, DHX9, MCU, PFN2, MED14, KLHL2, VAMP7, C1GALT1, AZIN1, CSNK1A1, CPPED1,
MRPL13, BCCIP, CLTCL1, DEPDC1, INHBE, SREBF2, KLHDC4, PCNX1, TNRC6B, PYCR1, DIDO1, CCNB2, SAE1, USP9X, SEPTIN2, NPLOC4, TBC1D4, KMT2E, GALNT10, SAMD4A, RBBP4, LRPPRC, NANOS3, MSRA, STXBP6,
UQCC2, TRIM37, ITPK1, HIF1A, ACSF3, ACTN4, PIAS1, DDB1, ST6GALNAC5, MTAP, PIANP, PPP2R1A, RNF103-CHMP3, GNG12, STAU1, ANXA3, GPHN, RPS14, MNAT1, PREX1, CDC45, BBX, VPS8, SKP1, KIF15,
PMF1-BGLAP, APOLD1, AP3B1, LTBP3, CYTH3, JADE1, NACA2, PCCB, ANP32E, CTNNBL1, MXD3, EIF4G2, ARMH3, PLPP4, CALD1, NPFFR2, EIF3K, CSTF1, HOMER2, ARHGEF7, ACOT13, ZNF395, KIF2C, SOX4, CHRNA4,
ZMPSTE24, HSPD1, ALG14, YME1L1, FANCG, EXOC2, ZRANB1, SMIM7, GPR176, KDM1A, SMURF2, HNRNPUL1, BORA, RAB33B, VLDLR, SFXN1, PSME4, RPL17-C18orf32, CNIH3, CCT8, GPC4, UQCC1, NHSL2, IL18, INTS11,
PUM1, IDE, KCNMA1, PKNOX1, RPS6KB1, RBM28, JPH3, PTPRF, ERC1, LIMS2, CRIM1, TMEM80, EIPR1, MASTL, GLO1, MTA3, WDR7, ZNF467, CCT6A, STIL, TRIP13, PTPN21, MED20, CDC123, PDE7A,
TLN2, RECK, CSTB, NSMCE2, RPSA, LUC7L3, SF3A3, DCAF1, TTC1, PBRM1, AFDN, INPP4B, TXNRD2, WASHC3, INPP4A, STIM1, ABLIM1, GUSB, RPS17, PRPF8, CD9, UBE4B, MTG1, WWC2, TENM3,
APPBP2, UACA, TEDC2, USP25, COX6C, STAC, FAM171A1, ATRX, PRPF40A, PSMA1, MTHFD2, SUPT16H, CLASP1, TCF7L2, ANXA7, ARPC1B, LCOR, FUS, SSBP1, WFDC3, CLIP4, KIF20B, TRIM6-TRIM34, ABCD3, SF3B1,
TOMM7, SACK1D, PPP6R2, NUMB, CANX, WAC, MCM5, URGCP-MRPS24, MAP4K5, GGNBP2, SCFD2, YWHAZ, GINS1, TNS1, RAD23B, RPN2, TRABD2B, LOC112694756, COX4I1, UCP2, AKIP1, RAPGEF1, PSMD14, USP3, IQSEC2,
AKAP13, PDAP1, ARHGEF17, KIF24, ESYT1, RNF150, ARHGAP35, CD46, EXT2, KIF23, TCF7L1, SLC6A16, MTMR2, RBM19, RAPGEF2, PGP, TCP11L1, CDK5RAP2, NSMCE1, PCNT, PTCH1, TAX1BP1, PAPOLA, ANKRD28, TNNT1,
PHF20, VPS35L, IL31RA, UPF2, NASP, P3H2, PSMD2, SPSB4, GRB10, COPS6, ACOD1, NDUFS3, RAD51B, ERLIN1, LSM5, NUF2, RFTN1, PDGFB, FARS2, PSMB1, FDPS, CD2AP, CTNNAL1, CALM1, PDLIM7,
TMEM87B, ARL3, PARN, METTL9, SENP3, ELP4, PCCA, SLBP, MPP7, HADH, HMBS, PGRMC2, INPP5A, SNRPD2, AP2B1, DAG1, NUP153, PKN2, RPN1, HIBADH, MIMS1, FOCAD, MOB3B, KHDRBS3, IQCB1,
LIN7C, FIGN, TIMM8B, NDUFA9, RAB3GAP1, KCNJ3, IREB2, HSD17B11, CRTC3, CTCF, INO80, RSU1, BMP5, MCM4, LIMK2, DNAAF5, ESCO2, ZNF850, PPIL1, TCERG1, CCNF, NCBP1, DZIP1, CLEC16A, NBAS,
CENPH, AGPS, SIVA1, GTF2F2, KAT5, TOPBP1, MFN1, DLGAP5, NIF3L1, LANCL1, ACTN1, AP2A2, TRIM73, MVP, TALDO1, GPR39, IFT57, MRPL24, CISD3, DNAJB6, ASS1, FAM168A, HSD17B10, METAP2, XPO4,
PFN1, NDUFB8, HSP90AA1, SMARCA1, SLC9D1, LCTL, AOPEP, YWHAH, CHAF1A, VEZF1, LRP12, ALPK2, CHCHD6, STRA6, PPP4C, SRP14, VDAC1, FGGY, PPME1, WARS2, RPS6KC1, RBPJ, NVL, KIFC1, CEP78,
MSH5, SPA17, DARS2, SEPTIN11, FES, SNX12, RIC1, PARVB, TMEM126A, ZXDB, CARD16

Gene set: BE-31-XV38_10uM
Dose=10uM, Camptothecin, topoisomerase I targeting TOP1 (Novartis, 24360)
Link: https://pubchem.ncbi.nlm.nih.gov/compound/24360
